Organism: Homo sapiens
Source: Enrichr library LINCS L1000 Chem Pert
Set type: genes differentially expressed after treatment with a drug or compound
Resource: https://clue.io/

Up-regulated or higher (62):
- PRPF40A (pre-mRNA processing factor 40A)
- SIGLEC8 (sialic acid binding Ig like lectin 8)
- FBXW10B (F-box and WD repeat domain containing 10B)
- ARHGAP25 (Rho GTPase activating protein 25)
- CPOX (coproporphyrinogen oxidase)
- GABRA4 (gamma-aminobutyric acid type A receptor subunit alpha4)
- RMC1 (regulator of MON1-CCZ1)
- SNCA (synuclein alpha)
- TM9SF1 (transmembrane 9 superfamily member 1)
- DHRS2 (dehydrogenase/reductase 2)
- TMEM106C (transmembrane protein 106C)
- IL17RC (interleukin 17 receptor C)
- CYP2R1 (cytochrome P450 family 2 subfamily R member 1)
- VIPAS39 (VPS33B interacting protein, apical-basolateral polarity regulator, spe-39 homolog)
- DHX38 (DEAH-box helicase 38)
- FOXG1 (forkhead box G1)
- CRB1 (crumbs cell polarity complex component 1)
- TMEM267 (transmembrane protein 267)
- CCHCR1 (coiled-coil alpha-helical rod protein 1)
- OLFML1 (olfactomedin like 1)
- ADCY2 (adenylate cyclase 2)
- ASAP3 (ArfGAP with SH3 domain, ankyrin repeat and PH domain 3)
- B3GALT1 (beta-1,3-galactosyltransferase 1)
- SPICE1 (spindle and centriole associated protein 1)
- ADCK2 (aarF domain containing kinase 2)
- CPNE6 (copine 6)
- CDC14A (cell division cycle 14A)
- ALG12 (ALG12 alpha-1,6-mannosyltransferase)
- GRM1 (glutamate metabotropic receptor 1)
- CYB561 (cytochrome b561)
- FERMT2 (FERM domain containing kindlin 2)
- PGM1 (phosphoglucomutase 1)
- TCTN3 (tectonic family member 3)
- MVB12B (multivesicular body subunit 12B)
- ADAMTS7 (ADAM metallopeptidase with thrombospondin type 1 motif 7)
- DNAJC6 (DnaJ heat shock protein family (Hsp40) member C6)
- IRF5 (interferon regulatory factor 5)
- ARFGAP1 (ARF GTPase activating protein 1)
- CDKN2A (cyclin dependent kinase inhibitor 2A)
- FOXJ3 (forkhead box J3)
- DDX60 (DExD/H-box helicase 60)
- GRM4 (glutamate metabotropic receptor 4)
- ATP6V1E1 (ATPase H+ transporting V1 subunit E1)
- RETREG2 (reticulophagy regulator family member 2)
- GYS1 (glycogen synthase 1)
- GUCY1B1 (guanylate cyclase 1 soluble subunit beta 1)
- PSEN1 (presenilin 1)
- GABRP (gamma-aminobutyric acid type A receptor subunit pi)
- CNNM3 (cyclin and CBS domain divalent metal cation transport mediator 3)
- NAV2 (neuron navigator 2)
- CCR2 (C-C motif chemokine receptor 2)
- MAPRE2 (microtubule associated protein RP/EB family member 2)
- DLGAP1 (DLG associated protein 1)
- APEX1 (apurinic/apyrimidinic endodeoxyribonuclease 1)
- AKAP1 (A-kinase anchoring protein 1)
- AKAP8 (A-kinase anchoring protein 8)
- PODNL1 (podocan like 1)
- PREPL (prolyl endopeptidase like)
- PTGDR (prostaglandin D2 receptor)
- ADH5 (alcohol dehydrogenase 5 (class III), chi polypeptide)
- GNAT1 (G protein subunit alpha transducin 1)
- SNAP25 (synaptosome associated protein 25)

Down-regulated or lower (23):
LOC100499177 CXCR4 GOSR1 WASHC3 IFNA2 MLEC SPEN CREB3L1 DAG1 RASGRF1 ATG9A TM4SF1 CACNA1I ENDOU ASPN CHRNA3 KSR1 BZW1 KIR3DL1 CAPG FSD1 RBMS1 GABRR2

Gene list: CPC007 HT29 24H-BRD-K32501161-10.0
